Organism: Homo sapiens
Source: Harmonizome dataset LINCS L1000 CMAP Signatures of Differentially Expressed Genes for Small Molecules
Set type: small molecule perturbation
Association: gene-small molecule associations by differential expression of gene following small molecule perturbation
Measurement: gene expression by L1000 assay

Increased expression (74):
ACTA2 MID1 CRYAB TPD52L1 OLFM4 TNFAIP2 COL11A1 ZIC1 PCP4 IL32 ID2 CMAHP CLIC3 ACKR3 1060P11.3 GATM SYT11 REPIN1 NFKBIA CYP1B1 CDH2 S100A10 COMT COL1A2 GNPTAB
HLA-B CDH3 GFOD1 SCD NEDD9 SULF1 HLA-F NOTCH1 OLFML2A CREG1 DMD EFEMP1 GPM6A IGFBP5 COL3A1 SLC35D1 AOPEP PCDH9 HSPB1 NUPR1 TPM2 UCHL1 CELF2 COL1A1 IGFBP3
FABP7 PSAP SLC39A8 OXTR DCN ABAT SLC12A2 EPHB2 TUBB2B ACTG2 NLGN4X TPM1 SPP1 TNFSF10 STK38L POSTN ID3 MATN2 MYL9 H2BC8 HMOX1 EFNA1 TAGLN HSPA2

Decreased expression (56):
GAL, NRGN, OLFM1, G0S2, GZMK, AKAP7, DUSP4, NTS, SPRY2, CEP57, MMD, STX1A, A2M, PRSS2, DUSP6, TGFBR2, RAB38, PITPNC1, IGFBP4, SLCO4A1, HMGA1, ASPH, HMGA2, DCLK1, AREG,
TRIB3, EPCAM, PHLDA1, MMP1, FOSL1, RPA3, STEAP1, HSD17B2, MAP4K4, NRP1, MAFF, MS4A1, MAP7, GNG11, NT5E, NELL2, IGHM, CXCL13, DUSP5, UPP1, IGF2BP3, HOPX, ETV1, TM4SF1, HPGD,
GULP1, CXCL9, CCL19, PLAT, STK39, LPAR1

Gene list: BRD-K49865102_PD-0325901_HME1_24_h_0.04_um
